Organism: Homo sapiens
Source: Harmonizome dataset CMAP Signatures of Differentially Expressed Genes for Small Molecules
Set type: small molecule perturbation
Association: gene-small molecule associations by differential expression of gene following small molecule perturbation
Measurement: gene expression by microarray

Increased expression (100):
ABCC3 ACACA ALPP ANK3 APOBEC3G AQR ARHGEF28 ARL4D ARTN ATG2A ATP6V1C1 ATPAF2 BBS9 BCORL1 CACNG4 CADPS2 CCL20 CDADC1 CDKN1C CFAP45 CLN6 COL5A1 CREB3L1 CSF2 CTNS
CYP1A1 DDAH2 DEPP1 DTNB DUSP2 EFNA3 ELMO2 EPS8L1 EXOC7 F11R FCMR FGF1 FOXD1 FPGS G3BP1 GLG1 GNA14 GPR137 HIPK3 HPS4 ICA1 IGL IL1RN KCNJ8 KRT17
KRT85 LDB1 LDB3 LGALS9 LIG3 LINC00339 LRP1 LRP6 MAP2K5 MBTD1 MCCC2 MEF2A MT1E MTNAP1 MYRF NAB2 NADK OAZ3 PACS1 PBX1 PCOTH PLAG1 PPARD PPBP PPIP5K1
PPP1R3D RNF126P1 RNF39 SH3TC1 SH3TC2 SHANK2 SLC35C1 SNAPC2 SOD3 SRCAP SURF1 TDRD12 TFEB TKFC TLN2 TOX TRIM23 TRIM29 TTC38 WDR1 WDR18 ZNF137P ZNF500 ZNF589 ZNF787

Decreased expression (97):
- SYNJ2BP (synaptojanin 2 binding protein)
- STIMATE (STIM activating enhancer)
- DPY19L2P2 (DPY19L2 pseudogene 2)
- SUPT3H (SPT3 homolog, SAGA and STAGA complex component)
- PIM2 (Pim-2 proto-oncogene, serine/threonine kinase)
- PLA2G15 (phospholipase A2 group XV)
- THOC1 (THO complex subunit 1)
- SESN1 (sestrin 1)
- HOXB13 (homeobox B13)
- PBLD (phenazine biosynthesis like protein domain containing)
- SFXN1 (sideroflexin 1)
- DEF6 (DEF6 guanine nucleotide exchange factor)
- HIRA (histone cell cycle regulator)
- KIAA1549L (KIAA1549 like)
- FAM169A (family with sequence similarity 169 member A)
- PTPN9 (protein tyrosine phosphatase non-receptor type 9)
- CD70 (CD70 molecule)
- TMA16 (translation machinery associated 16 homolog)
- NR1D2 (nuclear receptor subfamily 1 group D member 2)
- ISOC1 (isochorismatase domain containing 1)
- FBXO2 (F-box protein 2)
- GRB2 (growth factor receptor bound protein 2)
- GID4 (GID complex subunit 4 homolog)
- CST6 (cystatin E/M)
- CLCN5 (Cl-/H+ antiporter 5)
- SREK1IP1 (SREK1 interacting protein 1)
- ZDHHC18 (zDHHC palmitoyltransferase 18)
- ZBTB38 (zinc finger and BTB domain containing 38)
- MAP9 (microtubule associated protein 9)
- ENTPD3 (ectonucleoside triphosphate diphosphohydrolase 3)
- NPM3 (nucleophosmin/nucleoplasmin 3)
- FCHSD2 (FCH and double SH3 domains 2)
- ZNF281 (zinc finger protein 281)
- ZNF813 (zinc finger protein 813)
- SPATA7 (spermatogenesis associated 7)
- TMEM260 (transmembrane protein 260)
- ARHGEF10L (Rho guanine nucleotide exchange factor 10 like)
- CEPT1 (choline/ethanolamine phosphotransferase 1)
- OGFRL1 (opioid growth factor receptor like 1)
- KLHL12 (kelch like family member 12)
- SECISBP2 (SECIS binding protein 2)
- SCYL2 (SCY1 like pseudokinase 2)
- DCLRE1A (DNA cross-link repair 1A)
- H1-0 (H1.0 linker histone)
- JMJD4 (jumonji domain containing 4)
- STX5 (syntaxin 5)
- MAP3K2 (mitogen-activated protein kinase kinase kinase 2)
- BAK1 (BCL2 antagonist/killer 1)
- UNC119 (unc-119 lipid binding chaperone)
- COMMD10 (COMM domain containing 10)
- ANKRD36B (ankyrin repeat domain 36B)
- YJU2B (YJU2 splicing factor homolog B)
- ZNF415 (zinc finger protein 415)
- ZNF571 (zinc finger protein 571)
- HSD17B14 (hydroxysteroid 17-beta dehydrogenase 14)
- WDR19 (WD repeat domain 19)
- EAF2 (ELL associated factor 2)
- GLMN (glomulin)
- PISD (phosphatidylserine decarboxylase)
- ABTB2 (ankyrin repeat and BTB domain containing 2)
- PIK3CA (phosphatidylinositol-4,5-bisphosphate 3-kinase catalytic subunit alpha)
- DNAL4 (dynein axonemal light chain 4)
- ZNF665 (zinc finger protein 665)
- ZNF767P (zinc finger family member 767, pseudogene)
- MAVS (mitochondrial antiviral signaling protein)
- SRSF4 (serine and arginine rich splicing factor 4)
- SELENOP (selenoprotein P)
- RPGR (retinitis pigmentosa GTPase regulator)
- MMACHC (metabolism of cobalamin associated C)
- WDR91 (WD repeat domain 91)
- CLIC3 (CLIC family member 3)
- KIFC1 (kinesin family member C1)
- MUL1 (mitochondrial E3 ubiquitin protein ligase 1)
- LGMN (legumain)
- NALF1 (NALCN channel auxiliary factor 1)
- GPATCH3 (G-patch domain containing 3)
- RBM41 (RNA binding motif protein 41)
- HIPK2 (homeodomain interacting protein kinase 2)
- PILRB (paired immunoglobin like type 2 receptor beta)
- CLCN2 (chloride voltage-gated channel 2)
- APLP1 (amyloid beta precursor like protein 1)
- ASB8 (ankyrin repeat and SOCS box containing 8)
- NPY1R (neuropeptide Y receptor Y1)
- SPIN1 (spindlin 1)
- SLC4A1AP (solute carrier family 4 member 1 adaptor protein)
- IMPACT (impact RWD domain protein)
- PEG3 (paternally expressed 3)
- PEX26 (peroxisomal biogenesis factor 26)
- SLC39A7 (solute carrier family 39 member 7)
- IK (IK cytokine)
- KIAA0894
- LLGL2 (LLGL scribble cell polarity complex component 2)
- XRCC1 (X-ray repair cross complementing 1)
- SPATA2L (spermatogenesis associated 2 like)
- TOP6BL (TOP6B like initiator of meiotic double strand breaks)
- SLC12A8 (solute carrier family 12 member 8)
- SIX1 (SIX homeobox 1)

Gene list: canrenoic acid-2065
